MAPKAPK3 knockdown 96h HEPG2
Homo sapiens, Enrichr library L1000 Kinase and GPCR Perturbations

Set type: genes differentially expressed after knockdown, knockout, mutation or overexpression of the named gene
Resource: https://clue.io/

Up-regulated or higher (300):
DNAAF8, BRWD1, PCDHGA3, TCP11, BRD8, TMEM70, TBR1, GSTCD, C14ORF56, FAIM2, NF1, GOLIM4, DCAF13, PRO2012, CARF, C19orf73, WARS2, NPFF, FAM182B, ANKS1B, PRPS1L1, DLGAP1, ANKRD12, PCDHGA10, SPATA1,
TMSB10, ZNF695, ACSL6, LATS1, MAGEC3, GRIN2C, RYR3, RAB40C, CYLC2, MC2R, FAM76A, GRM7, ATP6V0A2, LCMT2, ATP6V1G2, IL2, HSF2, SCAND2P, IL12A, JPH3, CHMP1B, ZNF224, DLX6, OR2F1, MRNIP,
PIK3R4, EFNA2, PYGO1, NOP14-AS1, DCAF4, WT1-AS, HOXD10, CDKN2D, CFAP43, ZNF292, FRS3, ZNF614, NEURL1, WNT3, TSGA10, BAIAP3, ARL15, MAMLD1, PCDHGA8, KAT2A, NEUROG3, ZNF391, SLC5A4, LOC100093698, GLRA1,
MCF2, RTF1, POLRMT, NEUROD2, NR2C1, H4C1, FCGR1A, ZNF8, NRP2, SACK1E, COLEC10, HOXD3, PWAR5, FKBP4, HS6ST1, ARHGEF12, KCNB2, YY2, CNGB1, IQCH, SIRT4, ZMYM5, SMIM8, MAU2, ANKMY1,
SLC25A42, PRKCE, AP4M1, KIF17, TRIM23, FRMPD4, SDHD, SLC7A5, TSSK1B, MTMR10, LRIT1, H2BC17, BMPR2, NUP50, DFFB, CCDC40, KCNE1, CAMK2B, IGH, CHAT, LRP2BP, KLHL29, PRDM10, CYP2F1, SOCS7,
GON4L, NPHP1, FLJ13224, FBXL18, IMPG2, ROS1, USP33, RHEB, RUNX1, PAXBP1, RBM26, ZNF136, PHTF1, CSNK1G1, ZNF440, SUPT7L, APBB2, CSTF1, SBNO1, TAS2R14, HCRTR2, CDH7, POU3F1, LFNG, ICAM5,
PAPOLG, TRPC2, KCNIP1, NHLH2, KALRN, PKD1, MAPK8IP1, DUSP21, ANKRD7, GALNT8, ZBTB14, PFN1, TRMU, ZZEF1, GPR173, GPR68, SRSF11, WHRN, SAFB, RAB40AL, HS3ST1, NPAT, DYRK1A, IL3, FUBP1,
CTAGE11P, LOC647070, ATG5, ACR, ULK4, FSCN2, ZNF771, ATP2B3, BCL2L11, PRKCG, CRYBB2P1, CNNM2, PURG, SOX21, KMT2A, ARFGEF2, MAST1, ATXN3, SOS2, NSUN7, NGDN, CCT8L2, ZSCAN12, PDHA2, OMP,
USP19, FEZF2, RNF32, GP6, CABP1, ABCD4, H3-4, DTNB, SPIDR, BAG5, CHRNA6, IFT140, RORB, PRKAB2, TRIM52, CRHR1, GPR135, PHF20L1, NEUROG1, REX1BD, TBP, POU3F4, REL, ZNF174, GRIA3,
RBMXL2, GNAS, BRSK2, KMT2D, MTMR7, FNDC11, MUSK, SBF1, PCDHGC3, DRICH1, TNPO2, RAE1, ZNF205-AS1, MTRF1L, MAPKAPK5-AS1, ADAM30, CCDC181, GTF2B, RIF1, STXBP6, FAABTP, IFT38, AKAP10, RAB3A, SH3BP2,
UBQLN3, TNFSF11, RBM48, NRXN1, FOXL1, NKX2-5, TAF4, PHF24, FAM215A, CCDC134, TIAL1, GPX5, INCENP, PCDHB6, GRM1, QPCTL, HOXB8, F2RL2, ZNF10, LY9, H2AC4, MPIG6B, IFNW1, GJA9, ZFP36L1,
TTLL5, CDH9, ZNF3, UBXN4, MAP3K12, TULP1, OTUD4, LARP7, NFKB2, ABHD8, SPEF1, RHBDL1, NFRKB, GRK4, POU3F3, APC, CRHR2, NUP54, LOC100507619, DDX25, HOXD9, LMTK2, URB1, SIKE1, IRGQ

Down-regulated or lower (300):
ACKR5, ADAMTSL4, ADCK2, ADISSP, AFF2, AGFG2, AGO1, ALOXE3, AMBN, AMPD3, ANAPC13, ANXA2P3, AOC4P, AP1B1, AP3B1, AP4S1, APAF1, APEX1, ARHGEF10L, ARHGEF15, ARSF, ART1, ASIC3, ASMT, ATP1B4,
ATP6V1D, AVPR2, BARX2, BRD7P3, BTN1A1, C11orf16, C13ORF41, CAV3, CCDC82, CCDC9, CCZ1, CDC42EP2, CEACAM4, CFL1, CHAC1, CHRNE, CLCN1, CNDP2, COMMD4, COPB2, COPZ1, CPLX2, CRABP1, CRX, CTDSPL,
CTNS, CZIB, DNAJA4, DNAJB12, DPYSL2, DUS2, EDA, EEF1A1, EEF1G, EIF3F, EIF4EBP2, ENTPD2, ENTREP3, EXOSC7, FAM120A, FBXO40, FCN2, FETUB, FGF23, FGF6, FKBP15, FLOT2, FRMD8, GABRG3, GAPDH,
GCGR, GLP1R, GM2A, GMPPA, GNL3LP1, GOLGA2, GOSR2, GPATCH3, GPR37L1, GRN, GSN-AS1, GVINP1, HAAO, HADHA, HAND2, HAP1, HAUS5, HDAC11, HEMK1, HERC2P3, HFE, HIF3A, HLA-DOA, HNF1A, HNF1B,
HS1BP3, HS3ST3B1, HSD17B10, HSD17B14, HSPB1, HTR1A, HTR6, HUNK, HUWE1, ICA1, IFNA17, IFNA21, IFT122, IL17RC, IL36R, INTS7, ITSN1, KCNA2, KCNH1, KCNJ13, KCNK7, KDM8, KIAA1654, KIF1C, KIR2DL2,
KLK13, KPLCE, KRT3, KRT37, KRT38, KSR1, LARP4B, LGI2, LILRA1, LILRA5, LIMD1, LINC01558, LOC79999, LPCAT3, MAP1LC3C, MAPKAPK3, MASP1, MED8, MICU1, MKRN7P, MMP25, MON2, MTHFS, MTMR8, MVK,
MYBPC3, MYH15, MYH6, MYL10, MYL7, MYO1C, NACA4P, NAGLU, NDUFA13, NENF, NIN, NLE1, NMRK2, NUDT7, NUP214, OPRL1, OPRM1, OR52A1, OR7C2, OTUD7B, OXA1L, PACC1, PADI1, PAGR1, PCBD1,
PCBP3, PCDH1, PCDHA2, PDE6G, PEX16, PGAP2, PHKA2, PIGN, PKD2L1, PLCB2, PLIN2, PNPLA2, POLDIP2, PPIA, PPP2R1B, PPP2R3C, PPP2R5A, PRAMEF10, PSG11, PSG2, PSG9, PSKH1, PSPN, PTAFR, PTPN18,
RAB3D, RAB7A, RASSF7, RBBP9, RBFA, RBP3, RECQL5, RGS11, RIPOR1, RMND5B, RNF40, RPL10, RPL11, RPL12, RPL13, RPL13A, RPL15, RPL17, RPL18, RPL22, RPL24, RPL29, RPL3, RPL30, RPL32,
RPL37, RPL6, RPL7, RPL9, RPLP0, RPS12, RPS13, RPS2, RPS20, RPS27, RPS27A, RPS29, RPS3, RPS4X, RPS6, RPS6KB2, RPSA, SARDH, SCLY, SCTR, SDHB, SEC14L4, SGK2, SGPL1, SHBG,
SHMT1, SIGLEC1, SIGLEC5, SIGLEC7, SIRPB1, SLC16A8, SLC28A1, SLC35C1, SLC39A9, SLC68A1, SPAG11A, SPTBN4, SSNA1, STARD8, STX10, SUPT6H, SYT12, SYT2, TAFAZZIN, TBL1Y, TCL6, TEDAR, TEX13A, TFEB, THRAP3,
THTPA, TLE6, TNK1, TOLLIP, TPRA1, TREX1, TSR2, TTC38, UBE2D4, UBOX5, USP5, VAC14, WASHC5, WDTC1, WNT8B, YIPF6, ZMIZ2, ZMYM4, ZNF208, ZNF280A, ZNF384, ZNF408, ZNF629, ZNF672, ZNF710
